Organism: Homo sapiens
Source: Harmonizome dataset LINCS L1000 CMAP Chemical Perturbation Consensus Signatures
Set type: small molecule perturbation
Association: gene-small molecule associations by differential expression of gene following small molecule perturbation
Measurement: gene expression by L1000 assay

Increased expression (72):
- DFFB (DNA fragmentation factor subunit beta)
- STYK1 (STY kinase 1)
- HOXD13 (homeobox D13)
- COPS7A (COP9 signalosome subunit 7A)
- ESRP1 (epithelial splicing regulatory protein 1)
- KRT19 (keratin 19)
- SOX10 (SRY-box transcription factor 10)
- EN2 (engrailed homeobox 2)
- CYSLTR1 (cysteinyl leukotriene receptor 1)
- CNP (2',3'-cyclic nucleotide 3' phosphodiesterase)
- CADM3 (cell adhesion molecule 3)
- TFAP2C (transcription factor AP-2 gamma)
- ULK4 (unc-51 like kinase 4)
- PLEKHO1 (pleckstrin homology domain containing O1)
- GALNT3 (polypeptide N-acetylgalactosaminyltransferase 3)
- GABRA6 (gamma-aminobutyric acid type A receptor subunit alpha6)
- PSMC3IP (PSMC3 interacting protein)
- TBC1D31 (TBC1 domain family member 31)
- EPCAM (epithelial cell adhesion molecule)
- OR7C1 (olfactory receptor family 7 subfamily C member 1)
- ROS1 (ROS proto-oncogene 1, receptor tyrosine kinase)
- BAIAP3 (BAI1 associated protein 3)
- INHA (inhibin subunit alpha)
- MOCOS (molybdenum cofactor sulfurase)
- ARSD (arylsulfatase D)
- CP (ceruloplasmin)
- AXIN1 (axin 1)
- PYGL (glycogen phosphorylase L)
- RYR1 (ryanodine receptor 1)
- PPP1R3A (protein phosphatase 1 regulatory subunit 3A)
- NPAP1 (nuclear pore associated protein 1)
- HOXD12 (homeobox D12)
- RIPK4 (receptor interacting serine/threonine kinase 4)
- TRHR (thyrotropin releasing hormone receptor)
- CRACDL (CRACD like)
- TFAP2B (transcription factor AP-2 beta)
- IRX5 (iroquois homeobox 5)
- RHPN1-AS1 (RHPN1 antisense RNA 1)
- ANKRD34C (ankyrin repeat domain 34C)
- ETV6 (ETS variant transcription factor 6)
- CAMTA1 (calmodulin binding transcription activator 1)
- FSHB (follicle stimulating hormone subunit beta)
- TMC5 (transmembrane channel like 5)
- PLPP2 (phospholipid phosphatase 2)
- PHYHIP (phytanoyl-CoA 2-hydroxylase interacting protein)
- CSH1 (chorionic somatomammotropin hormone 1)
- SEC14L5 (SEC14 like lipid binding 5)
- ATG16L1 (autophagy related 16 like 1)
- RIPPLY3 (ripply transcriptional repressor 3)
- TRMT9B (tRNA methyltransferase 9B (putative))
- POPDC3 (popeye domain cAMP effector 3)
- DOCK4 (dedicator of cytokinesis 4)
- RAB40A (RAB40A, member RAS oncogene family)
- CEBPB (CCAAT enhancer binding protein beta)
- SPINT1 (serine peptidase inhibitor, Kunitz type 1)
- OVOL2 (ovo like zinc finger 2)
- NKAPD1 (NKAP domain containing 1)
- FAM215A (family with sequence similarity 215 member A)
- EYA2 (EYA transcriptional coactivator and phosphatase 2)
- GPR173 (G protein-coupled receptor 173)
- CCP110 (centriolar coiled-coil protein 110)
- NMRK1 (nicotinamide riboside kinase 1)
- OPN1SW (opsin 1, short wave sensitive)
- FBXW11 (F-box and WD repeat domain containing 11)
- MLF2 (myeloid leukemia factor 2)
- GREM2 (gremlin 2, DAN family BMP antagonist)
- YWHAH-AS1 (YWHAH antisense RNA 1)
- SGCA (sarcoglycan alpha)
- PSG2 (pregnancy specific beta-1-glycoprotein 2)
- S100B (S100 calcium binding protein B)
- FBXW4P1 (F-box and WD repeat domain containing 4 pseudogene 1)
- ETV2 (ETS variant transcription factor 2)

Decreased expression (63):
- ABCF1 (ATP binding cassette subfamily F member 1)
- RPS6 (ribosomal protein S6)
- CYP3A5 (cytochrome P450 family 3 subfamily A member 5)
- PLCG2 (phospholipase C gamma 2)
- RPL18 (ribosomal protein L18)
- GLI3 (GLI family zinc finger 3)
- SEMA4G (semaphorin 4G)
- COX10 (cytochrome c oxidase assembly factor heme A:farnesyltransferase COX10)
- HIF3A (hypoxia inducible factor 3 subunit alpha)
- KIF2C (kinesin family member 2C)
- VPS52 (VPS52 subunit of GARP complex)
- SYNGR3 (synaptogyrin 3)
- SETBP1 (SET binding protein 1)
- SLC66A1 (solute carrier family 66 member 1)
- MTSS1 (MTSS I-BAR domain containing 1)
- CLCN5 (Cl-/H+ antiporter 5)
- SPRR2B (small proline rich protein 2B)
- SPRR1A (small proline rich protein 1A)
- PI3 (peptidase inhibitor 3)
- NPY6RP (neuropeptide Y receptor Y6, pseudogene)
- RHEBP1 (RHEB pseudogene 1)
- SMCO4 (single-pass membrane protein with coiled-coil domains 4)
- CA12 (carbonic anhydrase 12)
- IRAG2 (inositol 1,4,5-triphosphate receptor associated 2)
- HEPH (hephaestin)
- IVL (involucrin)
- TLR4 (toll like receptor 4)
- STARD8 (StAR related lipid transfer domain containing 8)
- CYP27B1 (cytochrome P450 family 27 subfamily B member 1)
- SLC35D1 (solute carrier family 35 member D1)
- PPP2R5A (protein phosphatase 2 regulatory subunit B'alpha)
- ZNF415 (zinc finger protein 415)
- LIMA1 (LIM domain and actin binding 1)
- CACFD1 (calcium channel flower domain containing 1)
- RHBG (Rh family B glycoprotein)
- EBNA1BP2 (EBNA1 binding protein 2)
- PIWIL2 (piwi like RNA-mediated gene silencing 2)
- KRT1 (keratin 1)
- RING1 (ring finger protein 1)
- EEF1A1 (eukaryotic translation elongation factor 1 alpha 1)
- PCDHB13 (protocadherin beta 13)
- HS2ST1 (heparan sulfate 2-O-sulfotransferase 1)
- RPS29 (ribosomal protein S29)
- ZNF185 (zinc finger protein 185 with LIM domain)
- PCDHB12 (protocadherin beta 12)
- WAS (WASP actin nucleation promoting factor)
- CIB2 (calcium and integrin binding family member 2)
- HEG1 (heart development protein with EGF like domains 1)
- KDELR2 (KDEL endoplasmic reticulum protein retention receptor 2)
- IFITM2 (interferon induced transmembrane protein 2)
- KANSL1L (KAT8 regulatory NSL complex subunit 1 like)
- KCNJ8 (potassium inwardly rectifying channel subfamily J member 8)
- DGCR11 (DiGeorge syndrome critical region gene 11)
- ATP5MC1 (ATP synthase membrane subunit c locus 1)
- PPFIBP2 (PPFIB scaffold protein 2)
- P2RY1 (purinergic receptor P2Y1)
- UNC13A (unc-13 homolog A)
- LRRC61 (leucine rich repeat containing 61)
- MAGEH1 (MAGE family member H1)
- MIR9-1HG (MIR9-1 host gene)
- UXT (ubiquitously expressed prefoldin like chaperone)
- THSD7A (thrombospondin type 1 domain containing 7A)
- PARD3 (par-3 family cell polarity regulator)

Set: BRD-K38244121
